Organism: Homo sapiens
Source: Harmonizome dataset NIBR DRUG-seq U2OS MoA Box Gene Expression Profiles
Set type: drug perturbation
Association: gene-drug perturbation associations by differential expression of gene following drug perturbation
Measurement: gene expression by RNA-seq

Increased expression (6):
CCT7 DDIT4 SF3B6 ABHD14B NDUFS4 RNF138

Decreased expression (3):
PITHD1, CPSF6, RBM39

Gene set: DC-50-QD52_10uM
Dose=10uM, Cts-1027, MMP-14 (Membrane-Type Matrix Metalloproteinase 1) Inhibitors;MMP-12 (Macrophage Elastase) Inhibitors;MMP-13 (Collagenase 3) Inhibitors;MMP-9 (Gelatinase B) Inhibitors;MMP-3 (Stromelysin 1) Inhibitors;MMP-8 (Neutrophil Collagenase) Inhibitors;MMP-2 (Gelatinase A) Inhibitors targeting MMP14, MMP11, MMP15, MMP16, MMP17, MMP19, MMP23A, MMP20, MMP27, MMP28, MMP21 (Novartis, 3342298)
Link: https://pubchem.ncbi.nlm.nih.gov/compound/3342298
